# LJP009 HCC515 24H-GDC-0879-3.33

Organism: Homo sapiens
Source: Enrichr library LINCS L1000 Chem Pert
Set type: genes differentially expressed after treatment with a drug or compound
Resource: https://clue.io/

Up-regulated or higher (42):
AKAP12, ALDH2, AREG, AVL9, BEX1, CFI, CHI3L1, CXCL8, DAXX, DUSP6, EGR1, ENO1, EPCAM, F2RL1, F5, FOSL1, FUCA1, HBEGF, HMGA1, HSPH1, IGF2BP3, IGHMBP2, IL1R2, KRT19, LMO3,
LYZ, MET, MGP, PHLDA1, PLIN2, PTK2, RASGRP1, RGS4, RPS11, RTN1, SDCBP, SOX9, STC1, STX1A, TACSTD2, TFPI, XIST

Down-regulated or lower (26):
AHNAK, AKR1C3, BASP1, BST2, CA12, CDC25B, CDC42BPA, COL11A1, COL9A2, DDX3Y, EIF1AY, ERBB2, FSTL1, ID1, ID3, KDM5D, NEFH, OLFML2A, PIEZO1, QPRT, RPS4Y1, SIK1, TNNC1, TPSAB1, TPSB2,
UGT2B17
